Organism: Homo sapiens
Source: Enrichr library LINCS L1000 Chem Pert
Set type: genes differentially expressed after treatment with a drug or compound
Resource: https://clue.io/

Up-regulated or higher (92):
- SH3YL1 (SH3 and SYLF domain containing 1)
- SERINC3 (serine incorporator 3)
- SLC3A1 (solute carrier family 3 member 1)
- PLA1A (phospholipase A1 member A)
- CFLAR (CASP8 and FADD like apoptosis regulator)
- IFITM1 (interferon induced transmembrane protein 1)
- NMI (N-myc and STAT interactor)
- SIDT2 (SID1 transmembrane family member 2)
- TSPAN12 (tetraspanin 12)
- MANSC1 (MANSC domain containing 1)
- JADE2 (jade family PHD finger 2)
- BPTF (bromodomain PHD finger transcription factor)
- NPIPB3 (nuclear pore complex interacting protein family member B3)
- CD9 (CD9 molecule)
- ELAPOR1 (endosome-lysosome associated apoptosis and autophagy regulator 1)
- SPDEF (SAM pointed domain containing ETS transcription factor)
- TRIM2 (tripartite motif containing 2)
- ZNF652 (zinc finger protein 652)
- PBX1 (PBX homeobox 1)
- FGFR2 (fibroblast growth factor receptor 2)
- ABCG1 (ATP binding cassette subfamily G member 1)
- MAGEA6 (MAGE family member A6)
- CTBP2 (C-terminal binding protein 2)
- XBP1 (X-box binding protein 1)
- CASP1 (caspase 1)
- TMC5 (transmembrane channel like 5)
- APOD (apolipoprotein D)
- ERAP2 (endoplasmic reticulum aminopeptidase 2)
- CTSC (cathepsin C)
- CPM (carboxypeptidase M)
- MVP (major vault protein)
- CCNG2 (cyclin G2)
- TFPI2 (tissue factor pathway inhibitor 2)
- TNFSF10 (TNF superfamily member 10)
- ZKSCAN1 (zinc finger with KRAB and SCAN domains 1)
- H2BC5 (H2B clustered histone 5)
- LRRFIP1 (LRR binding FLII interacting protein 1)
- MAOA (monoamine oxidase A)
- UCP2 (uncoupling protein 2)
- GPR137B (G protein-coupled receptor 137B)
- N4BP2L2 (NEDD4 binding protein 2 like 2)
- KLHDC2 (kelch domain containing 2)
- FXYD3 (FXYD domain containing ion transport regulator 3)
- ERBB3 (erb-b2 receptor tyrosine kinase 3)
- TRIM38 (tripartite motif containing 38)
- IGF1R (insulin like growth factor 1 receptor)
- GUSBP3 (GUSB pseudogene 3)
- PRSS8 (serine protease 8)
- ELF3 (E74 like ETS transcription factor 3)
- SH3BGRL (SH3 domain binding glutamate rich protein like)
- H2BC8 (H2B clustered histone 8)
- PBLD (phenazine biosynthesis like protein domain containing)
- BTG1 (BTG anti-proliferation factor 1)
- HBP1 (HMG-box transcription factor 1)
- MYO6 (myosin VI)
- GALNT6 (polypeptide N-acetylgalactosaminyltransferase 6)
- WASHC4 (WASH complex subunit 4)
- VPS28 (VPS28 subunit of ESCRT-I)
- ZNF160 (zinc finger protein 160)
- TSC22D3 (TSC22 domain family member 3)
- ZNF277 (zinc finger protein 277)
- LGALS3 (galectin 3)
- RABEP2 (rabaptin, RAB GTPase binding effector protein 2)
- AGR2 (anterior gradient 2, protein disulphide isomerase family member)
- SCNN1A (sodium channel epithelial 1 subunit alpha)
- CEACAM6 (CEA cell adhesion molecule 6)
- TOM1L1 (target of myb1 like 1 membrane trafficking protein)
- MLPH (melanophilin)
- WWP1 (WW domain containing E3 ubiquitin protein ligase 1)
- SOCS2 (suppressor of cytokine signaling 2)
- WFDC2 (WAP four-disulfide core domain 2)
- MAP7 (microtubule associated protein 7)
- ANKRD10 (ankyrin repeat domain 10)
- CADM1 (cell adhesion molecule 1)
- MAGEA3 (MAGE family member A3)
- KAT6B (lysine acetyltransferase 6B)
- CAMK2N1 (calcium/calmodulin dependent protein kinase II inhibitor 1)
- SEL1L3 (SEL1L family member 3)
- AKAP9 (A-kinase anchoring protein 9)
- LOC100272216
- TFAP2A (transcription factor AP-2 alpha)
- NRIP1 (nuclear receptor interacting protein 1)
- DEPTOR (DEP domain containing MTOR interacting protein)
- TRPM4 (transient receptor potential cation channel subfamily M member 4)
- AMACR (alpha-methylacyl-CoA racemase)
- GRAMD1C (GRAM domain containing 1C)
- FBP1 (fructose-bisphosphatase 1)
- CLDN3 (claudin 3)
- P2RX4 (purinergic receptor P2X 4)
- CNDP2 (carnosine dipeptidase 2)
- XIST (X inactive specific transcript)
- TPD52 (tumor protein D52)

Down-regulated or lower (94):
- ACAT2 (acetyl-CoA acetyltransferase 2)
- AGT (angiotensinogen)
- ANP32E (acidic nuclear phosphoprotein 32 family member E)
- ANXA10 (annexin A10)
- ATAD2 (ATPase family AAA domain containing 2)
- AURKA (aurora kinase A)
- BIRC5 (baculoviral IAP repeat containing 5)
- BMP2 (bone morphogenetic protein 2)
- CA12 (carbonic anhydrase 12)
- CCN1 (cellular communication network factor 1)
- CCNA2 (cyclin A2)
- CCND1 (cyclin D1)
- CCNF (cyclin F)
- CD24 (CD24 molecule)
- CDC20 (cell division cycle 20)
- CDC25A (cell division cycle 25A)
- CDC6 (cell division cycle 6)
- CDCA3 (cell division cycle associated 3)
- CDCA8 (cell division cycle associated 8)
- CDK1 (cyclin dependent kinase 1)
- CDKN3 (cyclin dependent kinase inhibitor 3)
- CENPA (centromere protein A)
- CEP55 (centrosomal protein 55)
- CKS2 (CDC28 protein kinase regulatory subunit 2)
- CLTB (clathrin light chain B)
- CXCL12 (C-X-C motif chemokine ligand 12)
- CXCL5 (C-X-C motif chemokine ligand 5)
- CXCL8 (C-X-C motif chemokine ligand 8)
- DCK (deoxycytidine kinase)
- DEPDC1 (DEP domain containing 1)
- DHCR24 (24-dehydrocholesterol reductase)
- DHCR7 (7-dehydrocholesterol reductase)
- DHRS2 (dehydrogenase/reductase 2)
- DLGAP5 (DLG associated protein 5)
- DUOX2 (dual oxidase 2)
- FABP7 (fatty acid binding protein 7)
- FASTKD5 (FASTK mitochondrial RNA regulator 5)
- FOS (Fos proto-oncogene, AP-1 transcription factor subunit)
- GAL (galanin and GMAP prepropeptide)
- GPC3 (glypican 3)
- GPX3 (glutathione peroxidase 3)
- HACD3 (3-hydroxyacyl-CoA dehydratase 3)
- HBEGF (heparin binding EGF like growth factor)
- HMMR (hyaluronan mediated motility receptor)
- IFRD2 (interferon related developmental regulator 2)
- IL1RN (interleukin 1 receptor antagonist)
- ITIH2 (inter-alpha-trypsin inhibitor heavy chain 2)
- KIF18B (kinesin family member 18B)
- KIF20A (kinesin family member 20A)
- KRT13 (keratin 13)
- KRT15 (keratin 15)
- KRT5 (keratin 5)
- KRT6B (keratin 6B)
- LBR (lamin B receptor)
- LMNB2 (lamin B2)
- LPAR6 (lysophosphatidic acid receptor 6)
- MCM10 (minichromosome maintenance 10 replication initiation factor)
- MCM4 (minichromosome maintenance complex component 4)
- MELK (maternal embryonic leucine zipper kinase)
- MKI67 (marker of proliferation Ki-67)
- MYBL2 (MYB proto-oncogene like 2)
- NCAPG (non-SMC condensin I complex subunit G)
- NMU (neuromedin U)
- NPM3 (nucleophosmin/nucleoplasmin 3)
- ODC1 (ornithine decarboxylase 1)
- P3H2 (prolyl 3-hydroxylase 2)
- PBK (PDZ binding kinase)
- PCLAF (PCNA clamp associated factor)
- PEG3 (paternally expressed 3)
- PLK1 (polo like kinase 1)
- PPIF (peptidylprolyl isomerase F)
- PRC1 (protein regulator of cytokinesis 1)
- RCC1 (regulator of chromosome condensation 1)
- RNF128 (ring finger protein 128)
- RRM2 (ribonucleotide reductase regulatory subunit M2)
- SDC2 (syndecan 2)
- SGK1 (serum/glucocorticoid regulated kinase 1)
- SHCBP1 (SHC binding and spindle associated 1)
- SPHK1 (sphingosine kinase 1)
- SPP1 (secreted phosphoprotein 1)
- SRM (spermidine synthase)
- STMN1 (stathmin 1)
- TACC3 (transforming acidic coiled-coil containing protein 3)
- TESC (tescalcin)
- TMEM45A (transmembrane protein 45A)
- TOP2A (DNA topoisomerase II alpha)
- TPM1 (tropomyosin 1)
- TPX2 (TPX2 microtubule nucleation factor)
- TUBA4A (tubulin alpha 4a)
- TUBB4B (tubulin beta 4B class IVb)
- TYMS (thymidylate synthetase)
- UBE2C (ubiquitin conjugating enzyme E2 C)
- UBE2S (ubiquitin conjugating enzyme E2 S)
- VCAN (versican)

Set: LJP006 SKBR3 24H-canertinib-0.12
